Gene list: IGSF6
Species: Homo sapiens
Database: Harmonizome dataset LINCS L1000 CMAP CRISPR Knockout Consensus Signatures
Description: immunoglobulin superfamily, member 6.  (NCBI Entrez Gene Database, 10261)
Link: https://ncbi.nlm.nih.gov/gene/10261
Set type: gene perturbation
Association: gene-gene associations by differential expression of gene A following perturbation of gene B
Measurement: gene expression by L1000 assay

Increased expression (249):
PAK1, SMC1A, DLK1, WDR7, PRKDC, WASHC4, RRAGA, IMPA2, LEFTY1, COQ8A, PLN, OPHN1, ZBTB18, SCG5, CLEC11A, CIT, ARID4A, SLC25A14, NPTX2, PRKCA, THBS4, TFF1, CDC20, RUBCNL, DIRAS3,
GRB14, LMNB1, NCAM1, PLK1, FOXM1, SCAMP1, PEG3, MAP3K5, GPSM2, RPS6KA2, HOXC6, ALCAM, TNIK, ATP1A2, GNAQ, SYBU, BRD3, FXYD6, CTSZ, SCD5, RUFY3, PTPRE, PTPRD, CNTN1, FAR2,
CD302, SIRT3, CLNS1A, TFF3, PCCA, KCTD12, SORL1, SHTN1, STEAP1, FBN2, DACH1, TNNT1, XIC, BGN, ASCL1, SPARC, NUCKS1, BIRC5, TMEM38B, FADS1, CDCA4, SRPX, NUDT21, CEP55, LMNB2,
SELENOW, MAOA, LIG1, NR5A1, NEK2, THAP12, HNRNPH1, RAPSN, PADI2, GOT2, IGFBP5, CSPG5, BCL2, ECI2, CTNNB1, MLF1, SFPQ, GRAMD1C, ALDH2, AGTPBP1, HAL, PDLIM3, SLC4A4, SULF1, CD81,
TIMM22, TTN, RRM1, KLHL41, SLC3A1, TUBB4B, EIF5A, PSD3, AK5, ZC3H4, SERPINF1, KIF4A, SPATA7, ZFP36L1, TRMT5, CACNA2D3, GREB1, NKX2-1, MDC1, CDCA3, VPS4A, NFIB, MYBL2, THYN1, ACAA2,
FBP1, IPO5, PIMREG, ARL6IP1, FKBP5, DDAH1, TADA2A, AGR2, PRPF4, GLIPR1, KLHL23, ITM2C, KIF20A, NBPF10, KCNJ16, MYL1, TARDBP, LAMP5, PMP2, ACTA1, H2AX, PWWP3A, CCNF, SLC6A1, MTMR11,
MYH11, ALDH7A1, DES, SORBS1, DYNC1H1, NRXN2, HMGB3, LONP2, DACT1, HMGB2, LY6H, CASP2, CSF1R, PTBP3, RYR1, MTARC1, CADPS2, NLGN4X, USP13, CERS6, ASRGL1, VANGL1, PNMA2, TPM3, POLR2I,
ZCCHC14, MTCH2, SPINK4, CPT1A, PCDH9, CDC45, GPRC5B, ITGA5, LRP4, KHDRBS3, TGFBR2, GAS1, FTO, ST3GAL5, MAP1B, TCEAL2, PTPRZ1, NKX2-2, PLEKHB1, PRKAR1B, EFHD2, GLG1, CAND2, ALDOC, NEK4,
DCXR, MYL2, PRR7, TAF15, CST3, TPM2, NR3C2, CLCA1, KIF15, MAFB, NCBP1, SNRPA, GTSE1, SMC2, ANXA6, CALCA, PRPF8, ENO3, ABHD2, VCAN, GINS1, CDC25B, ADGRE1, H1-10, CSRP3,
HNRNPA3, DNM3, HIPK3, GUCY2C, MB, CACNA2D2, MSLN, HMGB1, TBCD, LSM2, MYOM2, TCTN2, SSRP1, HAUS4, TM6SF1, ZNF204P, GNA14, HNRNPU, NAP1L2, NCOR2, MBD1, CFP, FAM169A, PRR11

Decreased expression (249):
S100A9, IFI27, FABP4, CXCL10, KRT14, KRT17, TM4SF1, TNFSF10, DNAJA3, KRT7, DUSP5, CLU, ADIRF, KRT23, RND3, IFI44L, S100A8, ATF3, PERP, IFI44, H2AC6, MAGEA3, SLPI, PTGS2, IFIT3,
PPL, BTG3, HPGD, CHAC1, DEFB1, AIM2, TACSTD2, SCGB1D2, KRT5, KRT15, CRISP3, GPX3, GABRP, AKR1B10, IFIT1, ISG15, KRT16, GJA1, BST2, CEACAM1, CD40, CRYAB, HBD, AKR1C3, EIF1AY,
RSAD2, KRT19, MX1, AMDHD2, H1-2, SERPINB2, CFB, CXCL11, PCOLCE2, REXO2, HSD17B2, POLR2D, JCHAIN, GPRC5A, AKAP8, SLC2A1, CLEC3B, CXCL13, PPP1R3C, LUM, GZMA, RAB9A, CP, S100A7, CLCA4,
SOX9, HSPA1A, SLC6A14, TRIM29, H2BC5, KDM5D, STC2, IL6, CD59, GBP1, SCGB2A2, GAPDH, CYP4B1, STAT1, CSTA, MIR22HG, LY96, XCL1, MX2, HBB, CREM, VCAM1, MXI1, ADAMTS1, STAP2,
CCL8, TGFBR3, NUPR1, HMOX1, EGFL6, VTCN1, CST6, IDO1, PSCA, TUFT1, GZMB, CALML3, PMP22, FGG, CEACAM6, PIP, INA, FABP5, CTSA, ZNF185, KRT13, TCEAL9, YPEL5, KLK5, STAM,
PTGER4, AKR1C1, CLEC2B, C1S, MCOLN1, CCL19, DDA1, SMPDL3A, RTP4, PRSS23, CD55, GZMH, GTF2B, FNDC3B, SNAP25, H2BC12, ASNS, GADD45A, L1CAM, FOLR1, BCL2L1, AQP1, CLIC2, HCRT, RASGRP1,
CCL5, CYB5A, OASL, PROM1, IRF7, MAPK6, TFPI, OAT, CXCL9, CCNG2, COL11A1, CCNC, DYNLT1, S100A12, TGM2, CXCR4, CCN3, TMEM59, CD69, CXCL8, KRT81, TGM1, DCN, C1QA, CD46,
ANXA2P2, SNAI2, GALNT14, CTSK, CRABP2, CSRP2, CHMP5, IFI6, KAZN, LAMTOR3, ASS1, VGLL1, HSPB1, CDKN1A, CITED2, LY6E, HSPB8, EOLA1, ATP6V1G1, BLVRB, S100A2, GLRX, SMAD7, ATP6V1C1, AKR1C2,
S100A14, SH3BGRL, DKK1, EZR, FXYD3, GPR87, FGA, ISG20, KRT6B, ALAS2, ITIH5, SNCG, SNAP23, SERINC1, CADM1, HOPX, IFI35, CFH, SOWAHC, IL15RA, EFHD1, ARHGEF12, E2F2, RAPGEF2, MT1G,
ATP6V0C, C1QB, TPD52L1, RIT1, IL32, APOBEC3G, IL2RB, GLS, FAM13B, PEG10, VAMP7, MVP, TRIM22, MMP11, TMEM140, TNFRSF12A, BIRC3, MYC, CLIC5, CST7, OPTN, EPB41L3, G0S2, CYB5R1
